Gene set: CPC008 VCAP 6H-ncgc00185094-01-10.0
Species: Homo sapiens
Database: Enrichr library LINCS L1000 Chem Pert
Set type: genes differentially expressed after treatment with a drug or compound
Resource: https://clue.io/

Up-regulated or higher (22):
- CBFA2T2 (CBFA2/RUNX1 partner transcriptional co-repressor 2)
- CFAP45 (cilia and flagella associated protein 45)
- ITGA2 (integrin subunit alpha 2)
- KIF5C (kinesin family member 5C)
- ABL1 (ABL proto-oncogene 1, non-receptor tyrosine kinase)
- EP400 (E1A binding protein p400)
- PTMA (prothymosin alpha)
- NAXD (NAD(P)HX dehydratase)
- CASP6 (caspase 6)
- ATP6V0E1 (ATPase H+ transporting V0 subunit e1)
- NOTCH1 (notch receptor 1)
- DSG2 (desmoglein 2)
- PUM2 (pumilio RNA binding family member 2)
- HNRNPH2 (heterogeneous nuclear ribonucleoprotein H2)
- CPNE6 (copine 6)
- CPOX (coproporphyrinogen oxidase)
- CUL4A (cullin 4A)
- KCNK1 (potassium two pore domain channel subfamily K member 1)
- CLCN7 (Cl-/H+ antiporter 7)
- ADCY9 (adenylate cyclase 9)
- CA12 (carbonic anhydrase 12)
- ARHGAP28 (Rho GTPase activating protein 28)

Down-regulated or lower (7):
- CHIC2 (cysteine rich hydrophobic domain 2)
- IPO9 (importin 9)
- LAMC3 (laminin subunit gamma 3)
- LINC01565 (long independently transcribed non-coding RNA 1565)
- PAX8 (paired box 8)
- PIGH (phosphatidylinositol glycan anchor biosynthesis class H)
- SHTN1 (shootin 1)
